Organism: Homo sapiens
Source: Enrichr library LINCS L1000 Chem Pert
Set type: genes differentially expressed after treatment with a drug or compound
Resource: https://clue.io/

Up-regulated or higher (176):
GFRA2, HDAC6, STK10, SRGN, SRPK3, CA4, CDK13, ARHGEF18, ADH5, FBXL12, CMAS, GABRA6, EIF1AX, PKP3, CD44, DNAH3, CCDC144A, CCR9, BBX, CRISP1, CEP76, ALDH7A1, RHOV, LMX1B, CAPNS1,
CHRNG, SLC22A1, AMIGO2, PLXDC1, ARHGAP19, AQP1, PRY, CCNA2, ALX3, CEP83, RBM6, CCDC15, ARID4A, PLS1, CAPN10, PTK2B, CD3E, APOE, PODXL, ARHGAP28, CTSB, COL1A1, SIKE1, ABCA4, ANXA11,
NOTCH1, SOD2, DDX52, LOX, CCL25, ABCA3, HEG1, LAMA3, SPPL2B, CLTA, SLC30A10, SQLE, PPP1CA, COIL, FOXRED2, SERPINB3, ELK1, RNASEH2A, FOXC2, DSG2, CTF1, NOS3, PLXNB1, ELP3, GNAI2,
DENR, DRD1, ATG12, COPS8, AK2, BCL2L10, COQ8A, ACBD3, AKR1C2, PLSCR2, DMAC2, APBA1, AP2S1, ERC2, BHLHE40, EN1, NR3C1, ASMTL, NEUROG3, ACTG1, ATP6V1D, UBE2C, FZD9, SLC3A2, DLEC1,
ABCA5, AMDHD2, DHRS12, SLC29A1, PMAIP1, ATRX, ACSF2, PPP1R14B, BRS3, FBXO9, COPS7B, ALG8, CTSS, KHDRBS1, BCKDK, HEMK1, CTBP2, CLPX, CAT, SRC, BCL10, VWA7, MVB12B, ABCA6, RAP1GAP,
SPINK2, MTCL1, ALG12, ARL4C, CIB2, SLC38A6, CBFA2T2, SSTR3, HBS1L, C2CD2L, PLP1, MSH6, NR0B2, TRIM13, CDV3, POLR3F, GAPVD1, DPT, PEA15, RFPL2, GYS1, SPN, PLS3, CACYBP, CAPRIN1,
CYP3A43, ARHGAP35, CA12, CDH3, DNMT3L, PLXNA1, ADAMTS7, ABCA2, CYP2A6, EPHA3, C5, HSD17B11, ITGA7, CLEC4A, POP5, ARHGAP33, MACO1, NQO2, NAXD, ADAR, GADD45A, CLEC11A, FBL, ARHGAP22, RIMS2,
CPNE6

Down-regulated or lower (61):
KBTBD2, RGS2, IL16, FXR2, BIN1, FN1, BABAM2, CPD, DRAP1, CCDC59, PRCP, DDR1, PDE4DIP, GDAP2, MAP4K4, DUSP4, CRYBB1, TSKU, NOP14-AS1, ARHGAP25, HAX1, CTNND1, TGFBR2, FKBP1A, DNASE1L1,
RFX5, IER3IP1, TRIB1, LYRM1, FLAD1, MYO1F, BTBD8, GMDS, APOA1, GFER, COPE, IL6ST, IFT81, SKP1, H2BC9, C22orf31, ARL3, EGOT, ASGR1, CARTPT, NUSAP1, EED, C11orf71, DMAC2L, ARHGEF16,
HBB, USP6NL, CFLAR, WDR83OS, CYFIP2, BGN, TUBB6, DHRS7B, JMJD6, PTPN1, ATP6V1D

Gene list: CPC006 HA1E 6H-perhexiline maleate-10.0
